Organism: Homo sapiens
Source: Harmonizome dataset Tahoe Therapeutics Tahoe 100M Perturbation Atlas
Set type: drug perturbation
Association: gene-drug perturbation associations by differential expression of gene following drug perturbation
Measurement: gene expression by RNA-seq

Increased expression (100):
- GAPDH (glyceraldehyde-3-phosphate dehydrogenase)
- TXNRD1 (thioredoxin reductase 1)
- EEF2 (eukaryotic translation elongation factor 2)
- SCD (stearoyl-CoA desaturase)
- GRAMD1B (GRAM domain containing 1B)
- EIF2AK2 (eukaryotic translation initiation factor 2 alpha kinase 2)
- PARP14 (poly(ADP-ribose) polymerase family member 14)
- STAT1 (signal transducer and activator of transcription 1)
- EEF1A1 (eukaryotic translation elongation factor 1 alpha 1)
- ADAR (adenosine deaminase RNA specific)
- PDE10A (phosphodiesterase 10A)
- ENO1 (enolase 1)
- SLC2A3 (solute carrier family 2 member 3)
- MKI67 (marker of proliferation Ki-67)
- HLA-B (major histocompatibility complex, class I, B)
- CANX (calnexin)
- ZNFX1 (zinc finger NFX1-type containing 1)
- IFI6 (interferon alpha inducible protein 6)
- PPP6R3 (protein phosphatase 6 regulatory subunit 3)
- HIVEP2 (HIVEP zinc finger 2)
- PDE4D (phosphodiesterase 4D)
- RPL37 (ribosomal protein L37)
- GOLGB1 (golgin B1)
- YWHAZ (tyrosine 3-monooxygenase/tryptophan 5-monooxygenase activation protein zeta)
- VCL (vinculin)
- UBE2H (ubiquitin conjugating enzyme E2 H)
- RPS27 (ribosomal protein S27)
- PTMA (prothymosin alpha)
- YAP1 (Yes1 associated transcriptional regulator)
- NFAT5 (nuclear factor of activated T cells 5)
- STAT3 (signal transducer and activator of transcription 3)
- TPI1 (triosephosphate isomerase 1)
- MDM2 (MDM2 proto-oncogene)
- VMP1 (vacuole membrane protein 1)
- TUBB (tubulin beta class I)
- ZC3HAV1 (zinc finger CCCH-type containing, antiviral 1)
- MED13 (mediator complex subunit 13)
- ATP1B3 (ATPase Na+/K+ transporting subunit beta 3)
- RPL4 (ribosomal protein L4)
- ZFAND3 (zinc finger AN1-type containing 3)
- KDM3A (lysine demethylase 3A)
- VIM (vimentin)
- BRAF (B-Raf proto-oncogene, serine/threonine kinase)
- ARFGEF2 (ARF guanine nucleotide exchange factor 2)
- DSPP (dentin sialophosphoprotein)
- TEAD1 (TEA domain transcription factor 1)
- P4HA1 (prolyl 4-hydroxylase subunit alpha 1)
- EXOC6B (exocyst complex component 6B)
- PNPT1 (polyribonucleotide nucleotidyltransferase 1)
- RPS3 (ribosomal protein S3)
- ADGRG6 (adhesion G protein-coupled receptor G6)
- IFIH1 (interferon induced with helicase C domain 1)
- TAOK1 (TAO kinase 1)
- RIGI (RNA sensor RIG-I)
- SEMA3C (semaphorin 3C)
- DENND5B (DENN domain containing 5B)
- BBS9 (Bardet-Biedl syndrome 9)
- TOP2A (DNA topoisomerase II alpha)
- SFTPA2 (surfactant protein A2)
- SNAP25 (synaptosome associated protein 25)
- FNDC3B (fibronectin type III domain containing 3B)
- PLSCR1 (phospholipid scramblase 1)
- ERO1A (endoplasmic reticulum oxidoreductase 1 alpha)
- LATS2 (large tumor suppressor kinase 2)
- PDE4B (phosphodiesterase 4B)
- BPTF (bromodomain PHD finger transcription factor)
- N4BP2L2 (NEDD4 binding protein 2 like 2)
- BMPR2 (bone morphogenetic protein receptor type 2)
- CALM2 (calmodulin 2)
- RPL35A (ribosomal protein L35a)
- TAPBP (TAP binding protein)
- NCOA7 (nuclear receptor coactivator 7)
- SERINC3 (serine incorporator 3)
- NIPBL (NIPBL cohesin loading factor)
- ZSWIM6 (zinc finger SWIM-type containing 6)
- PCLO (piccolo presynaptic cytomatrix protein)
- COPA (coat protein complex I subunit alpha)
- BRD2 (bromodomain containing 2)
- RAB10 (RAB10, member RAS oncogene family)
- RPS27A (ribosomal protein S27a)
- TUBA1B (tubulin alpha 1b)
- RPS8 (ribosomal protein S8)
- FTH1 (ferritin heavy chain 1)
- PLS3 (plastin 3)
- BIRC2 (baculoviral IAP repeat containing 2)
- B2M (beta-2-microglobulin)
- IL6ST (interleukin 6 cytokine family signal transducer)
- ATXN2 (ataxin 2)
- KDM2A (lysine demethylase 2A)
- TPT1 (tumor protein, translationally-controlled 1)
- RPS6 (ribosomal protein S6)
- NF1 (neurofibromin 1)
- GABARAPL1 (GABA type A receptor associated protein like 1)
- XPOT (exportin for tRNA)
- ADARB2 (adenosine deaminase RNA specific B2 (inactive))
- RAP1B (RAP1B, member of RAS oncogene family)
- RPL36A (ribosomal protein L36a)
- RPL37A (ribosomal protein L37a)
- LUC7L2 (LUC7 like 2, pre-mRNA splicing factor)
- TPM4 (tropomyosin 4)

Decreased expression (100):
AKAP12, IMMP2L, RAD51B, ITPR2, KCNMA1, HSP90AB1, HMGA2, MDGA2, ZCCHC7, FMNL2, SLC4A7, TFPI2, AFF3, NTSR1, KCNQ5, NABP1, MTHFD1L, EGFR, RYR3, THSD4, PRELID2, KTN1, AGAP1, TANC2, HSPA5,
GBE1, EGR1, ASAP1, SHANK2, DIAPH2, NEK10, SMURF2, EXT1, PITPNC1, WNT2B, TIPARP, HSP90AA1, MCL1, MACF1, HNRNPA2B1, RBM25, DENND1A, GPHN, EIF4A1, SNX14, SRGAP1, TRIO, UBR5, ATP11A, DDX5,
CMSS1, SON, EXOC4, ACTN1, SYNCRIP, DNAH14, RIMS2, NHS, UAP1, RRM2, PTBP1, PFN1, EIF5B, EML4, MCTP1, RUNX1, SUPT3H, MARCHF4, NFE2L2, ALG13, ETS1, ITGB1, ZNF638, STYK1, BIRC6,
SLC25A37, MYSM1, DCLK1, RYK, RPTOR, FLRT2, STC1, DOCK5, LRPPRC, TRIM59, ACTG1, E2F3, GON4L, TBC1D22A, EHBP1, CAPRIN2, CMIP, PHLDA1, SSB, RCC1, SLC25A51, LUC7L3, FMN1, CCT6A, SRPK1

Gene set: Paclitaxel_NCI-H23
Paclitaxel perturbation in NCI-H23 cell line (Tahoe Therapeutics)
